Ouabain (Octahydrate)_A498
Homo sapiens, Harmonizome dataset Tahoe Therapeutics Tahoe 100M Perturbation Atlas

Ouabain (Octahydrate) perturbation in A498 cell line (Tahoe Therapeutics)

Set type: drug perturbation
Association: gene-drug perturbation associations by differential expression of gene following drug perturbation
Measurement: gene expression by RNA-seq

Increased expression (100):
- CXCL8 (C-X-C motif chemokine ligand 8)
- FNDC3B (fibronectin type III domain containing 3B)
- SMAD3 (SMAD family member 3)
- CD44 (CD44 molecule (IN blood group))
- SOD2 (superoxide dismutase 2)
- ATP13A3 (ATPase 13A3)
- MYH9 (myosin heavy chain 9)
- RUNX1 (RUNX family transcription factor 1)
- EXT1 (exostosin glycosyltransferase 1)
- SPTBN1 (spectrin beta, non-erythrocytic 1)
- GLS2 (glutaminase 2)
- SPARC (secreted protein acidic and cysteine rich)
- FMNL2 (formin like 2)
- NAV2 (neuron navigator 2)
- PALM2AKAP2 (PALM2 and AKAP2 fusion)
- NDRG1 (N-myc downstream regulated 1)
- YWHAZ (tyrosine 3-monooxygenase/tryptophan 5-monooxygenase activation protein zeta)
- ABTB2 (ankyrin repeat and BTB domain containing 2)
- ZFAND3 (zinc finger AN1-type containing 3)
- RTN4 (reticulon 4)
- CSF1 (colony stimulating factor 1)
- INSIG1 (insulin induced gene 1)
- SERPINE1 (serpin family E member 1)
- FAT1 (FAT atypical cadherin 1)
- NRIP1 (nuclear receptor interacting protein 1)
- KYNU (kynureninase)
- HIVEP2 (HIVEP zinc finger 2)
- TXNRD1 (thioredoxin reductase 1)
- NAMPT (nicotinamide phosphoribosyltransferase)
- PTK2 (protein tyrosine kinase 2)
- IGFBP3 (insulin like growth factor binding protein 3)
- MDM2 (MDM2 proto-oncogene)
- DOCK5 (dedicator of cytokinesis 5)
- CADM1 (cell adhesion molecule 1)
- YWHAQ (tyrosine 3-monooxygenase/tryptophan 5-monooxygenase activation protein theta)
- SPAG9 (sperm associated antigen 9)
- MSN (moesin)
- HNRNPA2B1 (heterogeneous nuclear ribonucleoprotein A2/B1)
- EFNA5 (ephrin A5)
- MYO1B (myosin IB)
- RBM39 (RNA binding motif protein 39)
- GBE1 (1,4-alpha-glucan branching enzyme 1)
- MKLN1 (muskelin 1)
- ARRDC3 (arrestin domain containing 3)
- SAMD4A (sterile alpha motif domain containing 4A)
- RB1CC1 (RB1 inducible coiled-coil 1)
- OSBPL3 (oxysterol binding protein like 3)
- ALCAM (activated leukocyte cell adhesion molecule)
- ADAM9 (ADAM metallopeptidase domain 9)
- PLOD2 (procollagen-lysine,2-oxoglutarate 5-dioxygenase 2)
- UBA6 (ubiquitin like modifier activating enzyme 6)
- ANXA5 (annexin A5)
- UBE2H (ubiquitin conjugating enzyme E2 H)
- PPP1R15B (protein phosphatase 1 regulatory subunit 15B)
- JAK1 (Janus kinase 1)
- ICAM1 (intercellular adhesion molecule 1)
- ANKRD33B (ankyrin repeat domain 33B)
- EGFR (epidermal growth factor receptor)
- KMT2E (lysine methyltransferase 2E (inactive))
- ADAM17 (ADAM metallopeptidase domain 17)
- PTGS2 (prostaglandin-endoperoxide synthase 2)
- PTPN12 (protein tyrosine phosphatase non-receptor type 12)
- YWHAG (tyrosine 3-monooxygenase/tryptophan 5-monooxygenase activation protein gamma)
- RICTOR (RPTOR independent companion of MTOR complex 2)
- RBMS3 (RNA binding motif single stranded interacting protein 3)
- ITGB1 (integrin subunit beta 1)
- CREB5 (cAMP responsive element binding protein 5)
- SHB (SH2 domain containing adaptor protein B)
- EPAS1 (endothelial PAS domain protein 1)
- SEPTIN9 (septin 9)
- MGST1 (microsomal glutathione S-transferase 1)
- TRIO (trio Rho guanine nucleotide exchange factor)
- NFAT5 (nuclear factor of activated T cells 5)
- CDK6 (cyclin dependent kinase 6)
- APP (amyloid beta precursor protein)
- FTH1 (ferritin heavy chain 1)
- ETS1 (ETS proto-oncogene 1, transcription factor)
- ABL2 (ABL proto-oncogene 2, non-receptor tyrosine kinase)
- TUSC3 (tumor suppressor candidate 3)
- DENND4A (DENN domain containing 4A)
- PTPRJ (protein tyrosine phosphatase receptor type J)
- MSR1 (macrophage scavenger receptor 1)
- IFRD1 (interferon related developmental regulator 1)
- CRY1 (cryptochrome circadian regulator 1)
- TLE4 (TLE family member 4, transcriptional corepressor)
- DDIT4 (DNA damage inducible transcript 4)
- DNAJB6 (DnaJ heat shock protein family (Hsp40) member B6)
- SLC7A11 (solute carrier family 7 member 11)
- OSMR (oncostatin M receptor)
- PALS2 (protein associated with LIN7 2, MAGUK p55 family member)
- DCBLD2 (discoidin, CUB and LCCL domain containing 2)
- ACTR3 (actin related protein 3)
- RND3 (Rho family GTPase 3)
- POTEF (POTE ankyrin domain family member F)
- ATP2B1 (ATPase plasma membrane Ca2+ transporting 1)
- AKT3 (AKT serine/threonine kinase 3)
- MBNL1 (muscleblind like splicing regulator 1)
- MCTP1 (multiple C2 and transmembrane domain containing 1)
- DOCK4 (dedicator of cytokinesis 4)
- ASH1L (ASH1 like histone lysine methyltransferase)

Decreased expression (100):
FRMD4A, HSPA5, HSP90B1, FTL, RRBP1, TPT1, TTC3, PTMA, CAVIN1, RPL23, ZCCHC7, SMYD3, RPS8, GFPT1, RPS27A, RPL34, RPL26, S100A10, EPRS1, FN1, GOLGA4, CENPF, RPS21, RSL1D1, CP,
TMSB10, PAPSS2, RPS16, GMCL1, PBX1, RPS12, MTDH, SCFD2, EHBP1, S100A6, TPM4, PTH2R, RPL8, MKNK2, NUCKS1, TOP2A, SERF2, RPS2, SPDYA, RAI14, RIGI, UACA, RPS6, PDIA5, DIAPH3,
RPLP2, MINDY2, ARHGAP29, RPL13A, CREB3L2, CSTB, KRT10, EIF1, RPL36, GOLGA2, ARHGEF10, ARB2A, CANX, BICD1, NBEAL1, SRGN, RPL35, INTS10, RAD51B, LMAN1, RPL38, ANXA4, ARF1, LAMB3, RPS13,
SPIDR, ZC3HAV1, CALR, RPLP1, PRKRIP1, SEC61G, NUCB2, RPL19, KANK1, MLEC, IBTK, VDAC1, SSR2, RNF220, GRIN2B, S100A11, RRM2, OXR1, CHSY3, RPL18, RABGAP1L, CSGALNACT1, G0S2, DDX46, CDK13
